Organism: Homo sapiens
Source: Enrichr library LINCS L1000 Chem Pert
Set type: genes differentially expressed after treatment with a drug or compound
Resource: https://clue.io/

Up-regulated or higher (56):
- MOG (myelin oligodendrocyte glycoprotein)
- EPAS1 (endothelial PAS domain protein 1)
- AASS (aminoadipate-semialdehyde synthase)
- ATP2A3 (ATPase sarcoplasmic/endoplasmic reticulum Ca2+ transporting 3)
- DGCR6L (DiGeorge syndrome critical region gene 6 like)
- RPL18 (ribosomal protein L18)
- EDA (ectodysplasin A)
- ITGA8 (integrin subunit alpha 8)
- IL22RA1 (interleukin 22 receptor subunit alpha 1)
- CA12 (carbonic anhydrase 12)
- TIMM22 (translocase of inner mitochondrial membrane 22)
- GPRASP3 (G protein-coupled receptor associated sorting protein family member 3)
- ERLIN1 (ER lipid raft associated 1)
- ARHGEF3 (Rho guanine nucleotide exchange factor 3)
- IER3IP1 (immediate early response 3 interacting protein 1)
- ACO2 (aconitase 2)
- NAXD (NAD(P)HX dehydratase)
- GULP1 (GULP PTB domain containing engulfment adaptor 1)
- DSG2 (desmoglein 2)
- JPT2 (Jupiter microtubule associated homolog 2)
- CASP6 (caspase 6)
- EN2 (engrailed homeobox 2)
- KNG1 (kininogen 1)
- EFCAB11 (EF-hand calcium binding domain 11)
- ALMS1 (ALMS1 centrosome and basal body associated protein)
- ARHGAP35 (Rho GTPase activating protein 35)
- C5 (complement C5)
- IGF1R (insulin like growth factor 1 receptor)
- CEP85 (centrosomal protein 85)
- PPIA (peptidylprolyl isomerase A)
- GAPDH (glyceraldehyde-3-phosphate dehydrogenase)
- NOTCH1 (notch receptor 1)
- HLF (HLF transcription factor, PAR bZIP family member)
- FUBP1 (far upstream element binding protein 1)
- GYG2 (glycogenin 2)
- P2RY13 (purinergic receptor P2Y13)
- CCL25 (C-C motif chemokine ligand 25)
- HBB (hemoglobin subunit beta)
- EIF1AX (eukaryotic translation initiation factor 1A X-linked)
- PLXNA1 (plexin A1)
- BAP1 (BRCA1 associated deubiquitinase 1)
- APEH (acylaminoacyl-peptide hydrolase)
- COPS8 (COP9 signalosome subunit 8)
- CDHR1 (cadherin related family member 1)
- MNAT1 (MNAT1 component of CDK activating kinase)
- ARHGAP33 (Rho GTPase activating protein 33)
- ADCY9 (adenylate cyclase 9)
- RECK (reversion inducing cysteine rich protein with kazal motifs)
- ATP6V0E1 (ATPase H+ transporting V0 subunit e1)
- CEP170 (centrosomal protein 170)
- ASPH (aspartate beta-hydroxylase)
- TEX41 (testis expressed 41)
- CACYBP (calcyclin binding protein)
- CLTA (clathrin light chain A)
- FOXG1 (forkhead box G1)
- AKR1C1 (aldo-keto reductase family 1 member C1)

Down-regulated or lower (17):
CEP57 MOK NBR1 MAP2K2 PFKL ECEL1 TNFRSF4 CDK10 SESN1 KAZALD1 HSP90B1 CACNA1I HNRNPH2 NUDT7 HS3ST1 MEIS3P1 NCR3

Set: CPC019 VCAP 6H-BRD-K20000640-10.0
